Organism: Homo sapiens
Source: Enrichr library L1000 Kinase and GPCR Perturbations
Set type: genes differentially expressed after knockdown, knockout, mutation or overexpression of the named gene
Resource: https://clue.io/

Up-regulated or higher (300):
PCNX2 CCNK ATXN2L RNF113A IGHV5-78 SLC45A2 MORC1 NMUR1 SPATA6L CFAP46 NSUN6 ABO FN3K EXOSC1 CLCN7 ARMCX4 DRD3 GLB1L ALMS1 IFIH1 FOXP3 MTMR10 GOLGA1 XIAP ADAM18
LOC440792 EVI5 CPLANE2 LINC00115 NAG18 EEA1 CCT6B ONECUT1 ENOX2 KIF26B GTPBP1 MTSS2 PAX3 ASIP SSTR1 LMX1B AZGP1P1 DUOX1 GH2 OGFR L2HGDH PKM ARHGEF4 ZNRF4 ZKSCAN8
HOXA3 HLA-F RFX7 OTUD4 ETAA1 THAP9 KEAP1 TSKS ARHGEF16 NPVF MAST1 IFI35 R3HCC1L CHRND LMAN1L S100G SLC15A3 OMP PQBP1 NGDN PRKAA1 ADAM3A CDKN2D DTNB CNPY4
SLC52A1 MAPK8IP2 ZBTB33 MAP2K7 FSCN2 TCL6 HOXA6 RNF17 GPKOW MUC6 SLC22A13 TTC22 MUSK PHF3 MIP SDC1 CAPN11 UTF1 ACTN3 HTATSF1 PRDM12 TCP10L SCN4A MCPH1 ASB4
B2M TNP2 SNAPC5 LRRC3 PPP1R37 CACNA1B MYH13 NPHP4 VWA7 EPHB4 TRPM1 KCNK13 FBXO24 CDKL5 OR2B6 ESRRB RPL10 SHCBP1L SCAND1 HLA-DOA CKB MTHFR PSMB1 FRS3 IL22RA1
RBM34 CACNA1G RFX1 TRPC2 ATG3 PRLR MIA2 KIF25-AS1 OR2J2 DHX58 CASP9 AMELY BBS9 ARL4D NR5A1 WNT3 TBX10 PLA2R1 CIRSR TDRD3 DNAAF8 OVOL1 PANK4 ETV7 SHANK1
NGB RPL13A ATP6V1D TRMO ACKR5 C3orf18 ADRA1A RGS12 NR2E3 IGKV1D-8 MIF ERICH1 PSME1 KCNAB3 IFT54 CCDC40 IRAK4 STEEP1 ZNF224 MSH3 FOXD2 PRPH2 DUSP26 PFKFB4 TEF
PIWIL1 LLPH LINC01558 RPL35 DLGAP1 MSH4 UCP3 FLJ21369 FNDC11 NCR2 KCNJ13 PHF20 FER ZIC4 DGCR6L OR10C1 PHF2 RGS6 HES2 TXNRD1 THAP3 TREH EPO HTR7 ABCA7
MKRN7P ZKSCAN5 OR7C1 KDM8 SEMA7A GUCA1A FRAS1 FGF18 CHRNA6 HNF4A PDCL LAP3 CDKL2 IL15 GJA3 BZW2 KIAA0087 GUCY2F SIRT4 KIR3DX1 RAB33B CEP135 MYF6 CRLF2 SLC4A5
DENND4C CEP290 FLJ13224 IGLV6-57 HSF2 TAP2 HOXB8 ACKR2 MAP4K5 GM2A OGFOD2 RAB8A HFE IL5 DKFZP547G183 PPP4R4 PSMB10 CEP97 PCDHA5 ZNF8 ID2B SSUH2 RPL8 LIN7C UBXN1
RAB9BP1 TNXB SLC26A1 CASP10 RPS8 CACNA1S PPY SQSTM1 ANP32CP PDX1 MYO15A ANKRD53 SCAND2P CALML3 VDAC1 TFB1M CDC40 MTSS1 BTN2A2 PPP4R2 MYEF2 TACR1 RPL17 GOSR2 ADAMTS7
PIWIL2 SYCP1 VCPIP1 ZNF263 LILRP2 IGH ZNF407 INSL3 PHF14 CYP11A1 PCYT1B GNA11 LATS1 PMS2P4 ZNF614 F2RL2 ZC3H7B NUP54 NEK11 PSMA2 XYLB FFAR3 LOC729799 VGLL4 IFNA6

Down-regulated or lower (300):
AAAS, ABI2, ACSBG2, ACTB, ACTR8, ADAM20, ADAM5, ADCY2, ADGB, ADH5, ADRB1, AKIRIN2-AS1, ALG3, ALX3, ANKLE2, ANKRD26, ANO2, APTX, ARHGAP26, ARHGEF12, ARMC9, ASB1, ASH1L, ASIC1, ASIC2,
ATG10, ATP5F1E, AVPR2, B4GALNT1, BACE1, BAIAP2L2, BMP3, BMP8B, BPHL, BPNT1, BRD7P3, C1orf159, CAMK4, CASP5, CBL, CCDC106, CCKAR, CD101, CD28, CD5, CD80, CEP55, CHPF2, CINP, CLCF1,
CMA1, CNGB3, CNNM3, CNOT1, CNTN5, COPE, CORO7, COX10, COX5B, CRHR1, CRYBA1, CRYGB, CSNK2A1, CYP2F1, CYP7B1, DCAF15, DCLK2, DELEC1, DICER1, DNAJA4, DPAGT1, DSCR4, E2F4, EBNA1BP2, ECE2,
EEF2KMT, EIF3E, EIF4EBP2, ELK4, ENOPH1, ETV3, F2RL3, FAM224A, FBXO22, FKRP, FLJ20712, FSHR, GABRR1, GDAP2, GEMIN4, GFM1, GGA3, GMEB1, GPR12, GPR132, GPR173, GPR50, GPX5, GRHPR, GRIP1,
GRK1, GRM6, GSN-AS1, GUCA1B, H2BC12, HCRTR1, HIGD2A, HOXA2, HRH4, HTR6, IFNA10, IFNA16, IFNA2, IFNA4, IFNA5, IFNW1, IKZF2, IKZF3, IL12A, IL2, IL22, IL23A, IL3, IL5RA, INF2,
INSL5, ITGB1, JPH2, KCNC2, KCNG1, KCNIP2, KIF24, KIR2DS5, KLF12, KLHL26, KLK15, KNL1, KRT19P2, KRT33B, KRT37, KRTAP1-3, KRTAP5-9, LGI2, LHCGR, LOC100130741, LOC100287483, LOC100506571, LOC51145, LOC730227, LRRC37BP1,
LRRC75B, LRRN2, LY6G5C, MAGEC3, MAP2K4, MAP7D3, MASP1, MCM3AP, MEAK7, MECR, METTL2B, MON1B, MOS, MPRIP, MS4A5, MT1HL1, MTNR1A, MUC8, NCKIPSD, NCR1, NENF, NMBR, NOP14-AS1, NR1I3, NR2F6,
NSD3, OCLM, OR12D2, OR1A2, OR1F2P, OR2B2, OR2J3, OR2S2, OR52A1, OR7A10, P2RX2, PAPPA2, PARL, PART1, PARVA, PCSK7, PDPR, PHB2, PHLPP2, PIGO, PIK3R2, PKN2, PMS2P2, POLG, POLR3F,
PPIF, PRDM5, PRDM9, PRKCI, PRKCSH, PRKY, PRO2964, PRPSAP2, PSG11, PSORS1C1, PTPRJ, PTTG2, PXMP2, PYGO1, RAB28, RAD54L2, RASAL2, RBMY2FP, RGR, RIDA, RIOX1, RNF185, RNPEPL1, RPAIN, RPL13,
RPL28, RPL7, RPS17, RPS3A, S100A13, S100A5, SACK1E, SBF1, SCAMP2, SCAP, SCLY, SEC14L5, SENP3, SHOX, SIPA1L3, SLC19A1, SLC25A30, SLC25A5, SLC39A9, SLC5A7, SLC7A1, SLCO1A2, SLCO1C1, SMAD9, SMARCC1,
SMOX, SNX29, SP3P, SPAM1, SRCAP, ST7L, STIM1, SYPL1, TAAR3P, TACR3, TACSTD2, TAS2R13, TAS2R9, TBC1D1, TES, TIMELESS, TLK1, TMC7, TMCO1, TMEM161A, TNNI3K, TOP3A, TPT1P8, TRHR, TTC4,
UBA52, UGP2, ULBP1, ULK4, URB1, USH2A, USP12, VENTX, VPS33A, WDR55, WRNIP1, WWP2, XCR1, YY1, ZBTB7A, ZNF197, ZNF208, ZNF257, ZNF335, ZNF35, ZNF384, ZNF41, ZNF492, ZNF493, ZSWIM1

Gene list: PIM1 knockdown 96h MCF7
